Organism: Homo sapiens
Source: Enrichr library RNAseq Automatic GEO Signatures Human
Set type: genes differentially expressed between conditions of a GEO RNA-seq study

Up-regulated or higher (250):
AC096949.1 ACACA ADI1 ADNP AFAP1 AFG3L2 AHNAK ANKRD10 ANXA11 AOPEP ARMC5 ASAH1 ASCC3 ATP2B1 ATP8B1 AXIN2 B3GALNT2 BCAR3 BCL11B BCL2L11 BMP2K BMS1P8 BOD1L1 BORCS7 BRD2
BTG1 C15orf61 C2orf69 C5orf24 CALM1 CAMK2N1 CBX4 CCDC112 CDC42EP3 CHD6 CITED2 COL1A1 CWF19L2 DAB2 DDX39B DESI2 DGKD DGKZ DNAH14 DNAJC25 DPY19L3 DUSP4 DYRK2 EBPL EDEM1
EHF EMC3-AS1 ENC1 EPC1 EREG ETS2 ETV3 FAM110D FAM133DP FARP1 FBXO33 FGFR1 FLCN FLNB FNBP4 FOXC1 GLG1 GM2A GNAI2 GOLGA6L9 GPCPD1 GPRC5B GVQW1 HACE1 HECTD2
HEXIM1 HIPK3 HMGCR HMGN1P3 HNRNPUL2 HOXA10 HOXA7 HOXA9 HOXC9 HPS1 IBA57 ID2 IER5 IGF1R INTS10 ITPRIP JADE1 JAG1 KCNG1 KCNS3 KIF1B KITLG KLC1 KLHL18 KMT5B
LACTB LANCL3 LENG8 LENG9 LETM1 LMO4 LMTK2 LRCH4 LUC7L3 LURAP1 LUZP1 MACIR MAFB MANBA MAP3K2 MAP3K9 MARCKS METRNL MICAL3 MIDN MLLT1 MORN3 MSL2 MSX1 MSX2
MTCL2 MTHFD1L MTMR12 MTSS2 MVB12B NCOR1 NECTIN1 NET1 NFATC1 NKTR NMT2 NOS1AP NPIPA1 NPIPB3 NR2F1 NR2F2 NSFP1 NT5DC3 NUAK1 NUP98 PAG1 PALM2AKAP2 PANX1 PAXBP1 PCMT1
PDE4B PDZD8 PFKFB3 PGM2L1 PHKA1P1 PHLDA2 PHLPP2 PIK3R1 PITPNM2 PLCG1 PLEKHG3 PLPP3 PMAIP1 PML PNISR POLE2 POLR1F POLR2A POMT2 PPARGC1B PPFIBP1 PRKN PRPF18 PRRC2B PRRT2
PTPN2 RAB11FIP1 RAB11FIP4 RABGGTB RALGDS RASSF5 RERE REV3L RHBG RNF7 RP11-1264N5.1 RP11-188C12.2 RP11-382A20.3 RP11-566K19.8 RPRD2 RSRP1 RTF1 SAMD4A SAMD5 SCAF8 SCARB2 SDHA SELENOI SHOX SIN3A
SINHCAF SLC30A3 SLC6A6 SLC71A3P SOCS6 SOX4 SP6 SRCAP SSU72 ST8SIA5 STIMATE-MUSTN1 STK17A STK40 STRIP1 SUZ12P1 TAF5L TBX3 TC2N TENT4B TENT5A TET3 TFCP2L1 TGFBRAP1 TIMP3 TLE1
TMEM129 TMEM158 TNFRSF10D TOLLIP TOPORS TPBG TTC19 TTLL4 TUBB2A TXNDC11 UBE2Q2P2 USP33 USP53 WDR47 WDR5 WSB1 XPA XPO1 YKT6 ZFP36L2 ZMAT3 ZNF503 ZNF652 ZNF695 ZNRF1

Down-regulated or lower (250):
CDC27, ZDHHC14, AGAP1, HIC1, LARP4, TRPM7, C11orf24, GPHRA, ABHD2, CBFB, CALD1, GIGYF2, C6orf132, F3, TRIO, WDHD1, DDX31, ATRIP, EGFR, TAF2, MDN1, NFX1, SLC33A1, SLC25A11, CAPN2,
MPP3, DPP9, PMM2, RELB, PPP2R3C, KDM5A, SYNRG, PCDH7, THSD4, MYO19, ASH1L, TOPBP1, NUP133, DROSHA, PTER, LARS2, SOS1, DCBLD2, MAU2, AHSA2P, TADA2A, CIP2A, CCDC137, GTF3C1, ESF1,
SETD6, KRIT1, NOL8, PALLD, TRNAU1AP, ZCCHC17, SLC30A6, FAM216A, AHI1, PHLDB2, SLC12A2, FN1, ANKRD17, TRMT1L, ZNF37A, CCNB1, RAB3GAP1, B4GALT7, PHKA1, TTC17, FSAF1, VIL1, GOLGA3, PAGR1, TNFAIP1,
TVP23A, GRK5, RRM2, RALGPS2, NUP37, PPP4R3B, UBA6, IQCB1, MRPL20, MYO1E, MYL9, USO1, OCIAD1, ANAPC1, EXO1, TNRC6C, TPM4, SUZ12, LRP8, MPHOSPH6, ORC2, FAM120B, GOLGA5, TBL2, EHD4,
EXOC2, NCOR2, PARN, RPF2, DFFA, SYT1, CCAR1, PDS5A, FRYL, MND1, PDCD11, SEC23B, ORMDL2, UTP20, EXOSC3, ECE1, SFXN4, KRT80, CAMKK2, RBBP6, XPO5, MBP, ZC3H13, SETX, HNRNPDL,
MYO9A, FHL2, NEK9, NCOA6, UPF3B, MTIF2, BMERB1, SEC23IP, RANGAP1, POLR1A, SHLD2, UBE2V2, SLF2, POLQ, MELTF, MTAP, C8orf33, FAM114A1, RAB31, PDLIM5, BRCC3, KIF4A, EMG1, FAM20C, ANKRD36,
TARDBP, EPHB2, METTL2B, IMPA2, RPA2, TRIM13, ERGIC1, RP11-231C14.4, MYO1C, RNF214, TCOF1, TTC1, MCM10, C5orf22, CUX1, ABCF2, COA4, CBX6, THUMPD3, BCAP29, THG1L, NEDD4L, MACF1, TRPM2, UMPS,
BAZ1A, ODR4, WDR26, SERPINE1, RXYLT1, TTF2, FANCI, FSTL1, NKX6-2, ST3GAL1, RAD50, RAD51, CCDC93, FBXO21, CHAF1A, WAC, SAE1, AQR, RRP7A, MRPS6, TIMMDC1, PPP1R10, SH2D4A, VCL, CDCA8,
ZRSR2P1, GPATCH4, CDT1, UBE3C, AP3M2, MRPS18C, CAV1, DPH5, LRPPRC, PFKP, RBM34, CDC6, METTL2A, RC3H2, ZWILCH, HIF1AN, PITPNA, TUBB6, PHIP, SSH1, SLC17A5, RABEPK, PUS7L, METTL1, CIBAR1,
SRSF1, PBRM1, EEF1AKMT1, RDH13, ZFR, ATF6, KAT14, ENOX2, ANKRD36B, EDEM3, PKP4, ZNF740, DHDDS, HLCS, POLR3A, CWC27, HMCES, FAAP20, NOL10, FRMD8, HMGA2, THAP3, MGME1, VAV2, RARS1

Gene set: Catalytic Rate-Limiting Rnapii Processivity GSE120070 1
Study: GSE120070
